Organism: Homo sapiens
Source: Enrichr library LINCS L1000 Chem Pert
Set type: genes differentially expressed after treatment with a drug or compound
Resource: https://clue.io/

Up-regulated or higher (68):
- EI24 (EI24 autophagy associated transmembrane protein)
- ABCA5 (ATP binding cassette subfamily A member 5)
- ANK1 (ankyrin 1)
- CACNB2 (calcium voltage-gated channel auxiliary subunit beta 2)
- PTMA (prothymosin alpha)
- TRIM13 (tripartite motif containing 13)
- CCND2 (cyclin D2)
- IGHM (immunoglobulin heavy constant mu)
- AVEN (apoptosis and caspase activation inhibitor)
- SYNGR3 (synaptogyrin 3)
- CALM1 (calmodulin 1)
- CYP2E1 (cytochrome P450 family 2 subfamily E member 1)
- GJB3 (gap junction protein beta 3)
- SMYD3 (SET and MYND domain containing 3)
- IDH2 (isocitrate dehydrogenase (NADP(+)) 2)
- H2BC8 (H2B clustered histone 8)
- NR2E3 (nuclear receptor subfamily 2 group E member 3)
- DICER1 (dicer 1, ribonuclease III)
- BCL7C (BAF chromatin remodeling complex subunit BCL7C)
- KCTD5 (potassium channel tetramerization domain containing 5)
- SMC1A (structural maintenance of chromosomes 1A)
- EHMT1 (euchromatic histone lysine methyltransferase 1)
- PRKX (protein kinase cAMP-dependent X-linked catalytic subunit)
- FUBP1 (far upstream element binding protein 1)
- PTK2B (protein tyrosine kinase 2 beta)
- AP1S2 (adaptor related protein complex 1 subunit sigma 2)
- WASHC3 (WASH complex subunit 3)
- CALHM2 (calcium homeostasis modulator family member 2)
- KAT7 (lysine acetyltransferase 7)
- CCL5 (C-C motif chemokine ligand 5)
- NTRK2 (neurotrophic receptor tyrosine kinase 2)
- KIF3B (kinesin family member 3B)
- OGFRL1 (opioid growth factor receptor like 1)
- CASKIN2 (CASK interacting protein 2)
- AMZ2 (archaelysin family metallopeptidase 2)
- KHDRBS3 (KH RNA binding domain containing, signal transduction associated 3)
- CGREF1 (cell growth regulator with EF-hand domain 1)
- CYLD (CYLD lysine 63 deubiquitinase)
- MIA2 (MIA SH3 domain ER export factor 2)
- FTSJ1 (FtsJ RNA 2'-O-methyltransferase 1)
- CTSL (cathepsin L)
- PDE4DIP (phosphodiesterase 4D interacting protein)
- ALDH6A1 (aldehyde dehydrogenase 6 family member A1)
- DENR (density regulated re-initiation and release factor)
- VPS26C (VPS26 endosomal protein sorting factor C)
- AKAP8L (A-kinase anchoring protein 8 like)
- ALDH18A1 (aldehyde dehydrogenase 18 family member A1)
- CMAS (cytidine monophosphate N-acetylneuraminic acid synthetase)
- ABCC6 (ATP binding cassette subfamily C member 6)
- RAB11FIP2 (RAB11 family interacting protein 2)
- HTR3A (5-hydroxytryptamine receptor 3A)
- NRXN2 (neurexin 2)
- CHD5 (chromodomain helicase DNA binding protein 5)
- NR4A2 (nuclear receptor subfamily 4 group A member 2)
- ARFRP1 (ARF related protein 1)
- PPP2R5D (protein phosphatase 2 regulatory subunit B'delta)
- ABCD3 (ATP binding cassette subfamily D member 3)
- ENSA (endosulfine alpha)
- ABCA6 (ATP binding cassette subfamily A member 6)
- MELK (maternal embryonic leucine zipper kinase)
- ISYNA1 (inositol-3-phosphate synthase 1)
- NR3C1 (nuclear receptor subfamily 3 group C member 1)
- RELB (RELB proto-oncogene, NF-kB subunit)
- QKI (QKI, KH domain containing RNA binding)
- IFT122 (intraflagellar transport 122)
- PRY (PTPN13 like Y-linked)
- AP1S1 (adaptor related protein complex 1 subunit sigma 1)
- PPP1R14B (protein phosphatase 1 regulatory inhibitor subunit 14B)

Down-regulated or lower (30):
- PIK3C3 (phosphatidylinositol 3-kinase catalytic subunit type 3)
- ATG13 (autophagy related 13)
- CHAT (choline O-acetyltransferase)
- KRT84 (keratin 84)
- ETV5 (ETS variant transcription factor 5)
- BGN (biglycan)
- CYLC1 (cylicin 1)
- HS3ST1 (heparan sulfate-glucosamine 3-sulfotransferase 1)
- FOLH1 (folate hydrolase 1)
- DPT (dermatopontin)
- ABHD2 (abhydrolase domain containing 2, acylglycerol lipase)
- CA12 (carbonic anhydrase 12)
- BCL6 (BCL6 transcription repressor)
- NQO2 (N-ribosyldihydronicotinamide:quinone dehydrogenase 2)
- ANXA11 (annexin A11)
- DNPH1 (2'-deoxynucleoside 5'-phosphate N-hydrolase 1)
- EMX1 (empty spiracles homeobox 1)
- RAG2 (recombination activating 2)
- ATXN2L (ataxin 2 like)
- RAI14 (retinoic acid induced 14)
- DNAH9 (dynein axonemal heavy chain 9)
- SESN1 (sestrin 1)
- CYP2A7 (cytochrome P450 family 2 subfamily A member 7)
- ARMCX6 (armadillo repeat containing X-linked 6)
- ACVRL1 (activin A receptor like type 1)
- ALDH3A2 (aldehyde dehydrogenase 3 family member A2)
- YWHAE (tyrosine 3-monooxygenase/tryptophan 5-monooxygenase activation protein epsilon)
- HEATR1 (HEAT repeat containing 1)
- LPGAT1 (lysophosphatidylglycerol acyltransferase 1)
- AMDHD2 (amidohydrolase domain containing 2)

Gene set: CPC006 WSUDLCL2 6H-7b-cis-10.0
